Organism: Homo sapiens
Source: Harmonizome dataset Tahoe Therapeutics Tahoe 100M Perturbation Atlas
Set type: drug perturbation
Association: gene-drug perturbation associations by differential expression of gene following drug perturbation
Measurement: gene expression by RNA-seq

Increased expression (100):
- PKM (pyruvate kinase M1/2)
- PDGFC (platelet derived growth factor C)
- ADAM10 (ADAM metallopeptidase domain 10)
- EVI5 (ecotropic viral integration site 5)
- HDAC9 (histone deacetylase 9)
- PDE4D (phosphodiesterase 4D)
- GOLGA4 (golgin A4)
- EEF2 (eukaryotic translation elongation factor 2)
- TJP1 (tight junction protein 1)
- POTEF (POTE ankyrin domain family member F)
- PABPC1 (poly(A) binding protein cytoplasmic 1)
- CRIM1 (cysteine rich transmembrane BMP regulator 1)
- LDHA (lactate dehydrogenase A)
- SLC38A2 (solute carrier family 38 member 2)
- CITED2 (Cbp/p300 interacting transactivator with ED-rich tail 2)
- EGFR (epidermal growth factor receptor)
- EEF1G (eukaryotic translation elongation factor 1 gamma)
- DSCAM (DS cell adhesion molecule)
- SHC1 (SHC adaptor protein 1)
- FLNB (filamin B)
- ANK2 (ankyrin 2)
- NCEH1 (neutral cholesterol ester hydrolase 1)
- PICALM (phosphatidylinositol binding clathrin assembly protein)
- RTN4 (reticulon 4)
- EXT1 (exostosin glycosyltransferase 1)
- YAP1 (Yes1 associated transcriptional regulator)
- VPS13A (vacuolar protein sorting 13 homolog A)
- GLS2 (glutaminase 2)
- KDM4C (lysine demethylase 4C)
- EML4 (EMAP like 4)
- TACC2 (transforming acidic coiled-coil containing protein 2)
- SERPINB1 (serpin family B member 1)
- PHLDA1 (pleckstrin homology like domain family A member 1)
- FOXP1 (forkhead box P1)
- HIVEP2 (HIVEP zinc finger 2)
- IBTK (inhibitor of Bruton tyrosine kinase)
- QKI (QKI, KH domain containing RNA binding)
- ELOVL5 (ELOVL fatty acid elongase 5)
- ADAM9 (ADAM metallopeptidase domain 9)
- MKLN1 (muskelin 1)
- TCF12 (transcription factor 12)
- JMJD1C (jumonji domain containing 1C)
- DUSP4 (dual specificity phosphatase 4)
- HNRNPA1 (heterogeneous nuclear ribonucleoprotein A1)
- CDC73 (cell division cycle 73)
- RBMS3 (RNA binding motif single stranded interacting protein 3)
- ZFAND3 (zinc finger AN1-type containing 3)
- EEF1A1 (eukaryotic translation elongation factor 1 alpha 1)
- PCBP2 (poly(rC) binding protein 2)
- NBAS (NBAS subunit of NRZ tethering complex)
- ARIH1 (ariadne RBR E3 ubiquitin protein ligase 1)
- TBL1XR1 (TBL1X/Y related 1)
- RPS2 (ribosomal protein S2)
- NFAT5 (nuclear factor of activated T cells 5)
- USP34 (ubiquitin specific peptidase 34)
- MNAT1 (MNAT1 component of CDK activating kinase)
- SSBP2 (single stranded DNA binding protein 2)
- ARID1A (AT-rich interaction domain 1A)
- ARL15 (ARF like GTPase 15)
- SQSTM1 (sequestosome 1)
- ECPAS (Ecm29 proteasome adaptor and scaffold)
- LRPPRC (leucine rich pentatricopeptide repeat containing)
- ZNF207 (zinc finger protein 207)
- APLP2 (amyloid beta precursor like protein 2)
- ADNP (activity dependent neuroprotector homeobox)
- SPRY2 (sprouty RTK signaling antagonist 2)
- CALU (calumenin)
- NCKAP1 (NCK associated protein 1)
- RHOA (ras homolog family member A)
- SOS1 (SOS Ras/Rac guanine nucleotide exchange factor 1)
- CCNL1 (cyclin L1)
- SCD (stearoyl-CoA desaturase)
- WAC (WW domain containing adaptor with coiled-coil)
- UBE2D3 (ubiquitin conjugating enzyme E2 D3)
- FUBP1 (far upstream element binding protein 1)
- MLIP (muscular LMNA interacting protein)
- PUM2 (pumilio RNA binding family member 2)
- SEMA3A (semaphorin 3A)
- EZR (ezrin)
- COG6 (component of oligomeric golgi complex 6)
- UBA6 (ubiquitin like modifier activating enzyme 6)
- CNOT6L (CCR4-NOT transcription complex subunit 6 like)
- SGMS1 (sphingomyelin synthase 1)
- MLLT10 (MLLT10 histone lysine methyltransferase DOT1L cofactor)
- NUP58 (nucleoporin 58)
- FNIP1 (folliculin interacting protein 1)
- ITCH (itchy E3 ubiquitin protein ligase)
- PTBP2 (polypyrimidine tract binding protein 2)
- SESN2 (sestrin 2)
- ARID1B (AT-rich interaction domain 1B)
- KDM6A (lysine demethylase 6A)
- TNPO1 (transportin 1)
- SEC23A (SEC23 homolog A, COPII component)
- EIF4A2 (eukaryotic translation initiation factor 4A2)
- FXR1 (FMR1 autosomal homolog 1)
- GARS1 (glycyl-tRNA synthetase 1)
- PPP2R2A (protein phosphatase 2 regulatory subunit Balpha)
- METTL15 (methyltransferase 15, mitochondrial 12S rRNA N4-cytidine)
- TCF7L2 (transcription factor 7 like 2)
- SRRM2 (serine/arginine repetitive matrix 2)

Decreased expression (100):
- PTMA (prothymosin alpha)
- AHNAK (AHNAK nucleoprotein)
- TPT1 (tumor protein, translationally-controlled 1)
- BMP10 (bone morphogenetic protein 10)
- TMSB4X (thymosin beta 4 X-linked)
- MKI67 (marker of proliferation Ki-67)
- MT2A (metallothionein 2A)
- DIAPH3 (diaphanous related formin 3)
- GLI3 (GLI family zinc finger 3)
- RFC3 (replication factor C subunit 3)
- GAPDH (glyceraldehyde-3-phosphate dehydrogenase)
- HSPA5 (heat shock protein family A (Hsp70) member 5)
- RPS8 (ribosomal protein S8)
- CALM2 (calmodulin 2)
- RPL34 (ribosomal protein L34)
- NAV2 (neuron navigator 2)
- ARL6IP1 (ARL6 interacting reticulophagy regulator 1)
- RPS27A (ribosomal protein S27a)
- RPL7A (ribosomal protein L7a)
- RPL23 (ribosomal protein L23)
- S100A6 (S100 calcium binding protein A6)
- TOP2A (DNA topoisomerase II alpha)
- TM4SF1 (transmembrane 4 L six family member 1)
- SYNE2 (spectrin repeat containing nuclear envelope protein 2)
- MYL12B (myosin light chain 12B)
- IGF2 (insulin like growth factor 2)
- DLG1 (discs large MAGUK scaffold protein 1)
- SLC1A3 (solute carrier family 1 member 3)
- NUCKS1 (nuclear casein kinase and cyclin dependent kinase substrate 1)
- RPS6 (ribosomal protein S6)
- GLI2 (GLI family zinc finger 2)
- B2M (beta-2-microglobulin)
- CKAP5 (cytoskeleton associated protein 5)
- RPS24 (ribosomal protein S24)
- CENPE (centromere protein E)
- RPS21 (ribosomal protein S21)
- HMGB2 (high mobility group box 2)
- SMC4 (structural maintenance of chromosomes 4)
- ZNF438 (zinc finger protein 438)
- RPL36 (ribosomal protein L36)
- RRBP1 (ribosome binding protein 1)
- HJURP (Holliday junction recognition protein)
- NUSAP1 (nucleolar and spindle associated protein 1)
- TPM4 (tropomyosin 4)
- HSPH1 (heat shock protein family H (Hsp110) member 1)
- ZMYND8 (zinc finger MYND-type containing 8)
- UNC13A (unc-13 homolog A)
- HNRNPH1 (heterogeneous nuclear ribonucleoprotein H1)
- EIF1 (eukaryotic translation initiation factor 1)
- GNAQ (G protein subunit alpha q)
- TRIO (trio Rho guanine nucleotide exchange factor)
- YWHAZ (tyrosine 3-monooxygenase/tryptophan 5-monooxygenase activation protein zeta)
- SDK1 (sidekick cell adhesion molecule 1)
- PTPRF (protein tyrosine phosphatase receptor type F)
- BCOR (BCL6 corepressor)
- ASPM (assembly factor for spindle microtubules)
- KPNB1 (karyopherin subunit beta 1)
- RPS25 (ribosomal protein S25)
- NSD2 (nuclear receptor binding SET domain protein 2)
- ERC2 (ELKS/RAB6-interacting/CAST family member 2)
- KIF5B (kinesin family member 5B)
- CAMTA1 (calmodulin binding transcription activator 1)
- MINDY2 (MINDY lysine 48 deubiquitinase 2)
- CTBP2 (C-terminal binding protein 2)
- CENPF (centromere protein F)
- NUFIP2 (nuclear FMR1 interacting protein 2)
- NRF1 (nuclear respiratory factor 1)
- ATAD2 (ATPase family AAA domain containing 2)
- ANLN (anillin, actin binding protein)
- CEP112 (centrosomal protein 112)
- LGALS12 (galectin 12)
- MDM2 (MDM2 proto-oncogene)
- ACTG1 (actin gamma 1)
- RPLP0 (ribosomal protein lateral stalk subunit P0)
- RSF1 (remodeling and spacing factor 1)
- YY1 (YY1 transcription factor)
- RPS19 (ribosomal protein S19)
- FTH1 (ferritin heavy chain 1)
- CCDC88A (coiled-coil and HOOK domain protein 88A)
- S100A10 (S100 calcium binding protein A10)
- KIF18B (kinesin family member 18B)
- SEC61G (SEC61 translocon subunit gamma)
- AKAP12 (A-kinase anchoring protein 12)
- MAP4 (microtubule associated protein 4)
- MTHFD1L (methylenetetrahydrofolate dehydrogenase (NADP+ dependent) 1 like)
- DST (dystonin)
- RPL8 (ribosomal protein L8)
- RRM2 (ribonucleotide reductase regulatory subunit M2)
- MYO5C (myosin VC)
- KTN1 (kinectin 1)
- ARHGAP11A (Rho GTPase activating protein 11A)
- RPL31 (ribosomal protein L31)
- DIAPH2 (diaphanous related formin 2)
- TUBB4B (tubulin beta 4B class IVb)
- FMN1 (formin 1)
- SPTBN1 (spectrin beta, non-erythrocytic 1)
- RPS27 (ribosomal protein S27)
- GPATCH8 (G-patch domain containing 8)
- CUL1 (cullin 1)
- B3GALT1 (beta-1,3-galactosyltransferase 1)

Gene set: Pimozide_SNU-1
Pimozide perturbation in SNU-1 cell line (Tahoe Therapeutics)
